# GSE41203 NonObeseDiab 6Wks Mm Chip Islets

Organism: Homo sapiens
Source: Enrichr library Diabetes Perturbations GEO 2022
Set type: genes differentially expressed in disease samples or models against controls
Resource: https://appyters.maayanlab.cloud/#/Gene_Expression_T2D_Signatures

Up-regulated or higher (317):
UBLCP1, CFAP184, NDUFAF6, JUN, GGCT, DENND4A, FDX1, TFPI, CLYBL, TFRC, PDK1, NEFM, TMEM255A, MYO18B, PURB, NUP35, DCN, CCDC149, GHRL, ST6GALNAC2, GNAT3, LCAT, ADORA2B, HSPA8, PRMT8,
SLC7A11, KLF4, NHP2, DPEP1, RTN1, ALDH2, CBLC, COL6A6, ZFP36, ARMC10, ELMOD1, METTL18, SDR9C7, CD36, SLC16A6, RPL14, CMBL, HPGD, MSMO1, GCDH, SAA2, PROM1, TEX15, AHSG, FUT1,
ACADL, FXYD3, ASAH2, RPL12, JAM2, NFIL3, UBE2U, SLC37A1, ECHDC2, TIFA, PTTG1, LFNG, DAZAP2, LGALS9, IER2, MAP1LC3A, PMS2, GNPNAT1, ZBTB25, C4B, RND2, ADCK1, B4GALNT1, C8B, REM2,
BDH2, HSPA1A, PINX1, PAPPA2, CCL11, ACOT1, ARL1, ID2, APOC1, HBEGF, HAUS5, PTF1A, CCDC141, ENTPD2, RPAP3, LIX1L, JUNB, FXYD6, APOA2, REG3G, CLIC6, EXOSC9, LCE3A, COX7A1, CBR3,
PPP1R15A, SUCLG2, TUBA1A, RAB6B, EHD3, PIK3CD, CFAP263, ODC1, KCNQ5, HIGD1A, ACP1, SOCS6, DRC8, ASB5, NDUFA12, TMC5, PSAT1, CEACAM1, CHAC1, NPAS4, DDIT3, RAMP1, DAB1, CEBPD, NDUFS6,
PCDHB1, CRACR2A, PHF20, GGT1, MAGEF1, APOE, TRIM32, DDX3X, PPAT, DHRS11, EGR2, FAM81A, GSTA3, TMEM97, TAC1, MAFF, KLF6, FGGY, FOS, ERRFI1, KCNE3, NR4A1, PIK3AP1, LDHB, ARHGAP15,
TSPAN1, SPRR2B, LYSET, LRRC23, SRP9, NOL3, PROM2, SDC2, GIPC2, OPN1SW, NPAS3, AURKAIP1, SMNDC1, WSB1, RRP15, ARHGDIG, MT-ND3, MRPL41, DIO1, FGFR1OP2, LGI2, TMEM14A, SLC7A3, CLP1, PGAP2,
FOXF1, DUSP1, NPY, EFCAB10, RSPH1, MTAP, NR4A2, HGFAC, ACOT13, TMEM243, ECT2L, LRG1, GPR65, GEM, CAAP1, RIIAD1, IDI1, EFEMP1, SCOC, SERF2, DCTPP1, ANKRD42, GNMT, PTGES3L, MECR,
STEAP4, CCDC71L, EFR3B, PCP4L1, CABLES2, TAF1D, LMNA, FOXRED2, PCP4, TRPS1, PLEKHF1, FETUB, TNR, HJURP, GADD45GIP1, ST6GAL2, LY6E, MDGA2, CELA3A, RSPH4A, PTPN3, SMIM24, FOSB, NR1D1, CFAP69,
FGF21, BTG2, EID3, MRPS18B, SELENBP1, MEOX1, NDUFS5, HSD17B13, ANGPTL1, DGKB, DOCK3, TMEM41B, STMN2, ITGB8, SERPINA7, GSTT4, LGI1, EFNA5, ANKRD45, KCTD14, F2, FGL1, LYAR, CDH9, PYGB,
AARSD1, C4A, CTTNBP2, LYVE1, CREB3, CCK, METAP1D, ZCCHC12, RHOV, MSC, ARC, XRCC6, SLC16A5, RPL34, CCDC148, CCL3, SIRAL2, MCTP2, REG3A, MLF1, HSPB1, ENKUR, CEBPB, PHGDH, CPB2,
MAN2B1, RPS9, SERPINA6, ETAA1, IRAK1BP1, WWC1, SNAPC5, ZBTB1, TCEA3, IL18, TIPARP, GADD45G, CYB5R4, XTBD1, RHOB, FAT3, CRYAB, MYO7A, RAG1, PSTPIP2, RBPJL, PGF, COX6A2, PIGR, MGAT2,
GAL, ZCCHC10, GRHL3, CYB5A, RRS1, ATF3, CHD7, UFM1, MX1, AGR2, SGCZ, HEATR5B, TMEM14C, IFI27, ARL4D, DUSP23, MAK16

Study: GSE41203
